# ANGIOTENSIN II 172198 mouse GSE17901 sample 3678

Organism: Mus musculus
Source: Enrichr library Drug Perturbations from GEO
Set type: genes differentially expressed after treatment with a drug or compound
Resource: http://www.ncbi.nlm.nih.gov/geo/

Up-regulated or higher (372):
Igdcc4, Wnt2, Kif4, Cep55, Pclaf, Alox5ap, Gjb3, Clec4b1, Cdc20, Fcgr2b, Aqp5, 2010003D24Rik, Adgrd1, Diaph3, Ly86, Slc12a8, Mctp2, Matn3, Il17b, Ctsc, Ltb4r1, Jaml, Col8a1, Ephb3, Treml6,
Bmp1, Cyp2r1, Tnfaip6, Fpr1, Ncf2, Apobec1, Mrc1, Mt2, Fstl1, Adamts4, Arsj, Cd84, Ccl9, Prrx2, Zfp469, Vsig4, Cdkn3, Ada, Lox, Ms4a7, Bst1, Fcrl2, Gxylt2, Fndc1, Fcer1g,
Mki67, Ccl7, Nlrc4, Tlr1, Lockd, Adam8, Wnt10b, Cd300ld, Pheta2, Lyz1, Aldh1a3, Bfsp1, Rxfp3, Zmynd15, Cybb, Tpbg, Treml4, Nxpe5, Cks2, Esm1, Lgmn, Ccl12, Fkbp11, BC100451, Gm5150,
Ddah1, Kcnt2, Ncf1, Knl1, Efemp2, Cip2a, Spp1, Ms4a6b, Fmod, Irf5, Hoxb9, Col1a1, Cfp, Sfrp1, Gpr65, Sgo2a, Clec4d, Nckap1l, Bmper, Ccnb1, Sgo1, Postn, Rcn1, Mefv, Nt5dc2,
Col8a2, Tbx19, Zbp1, Tnfsf18, Pilra, Kcnk6, Myo7a, Gdf6, Tasl, Olr1, D430022A14Rik, Lst1, Zfp354c, Megf10, Tnfrsf11b, Mxd3, Il1b, AF251705, Fkbp10, Wfdc21, Cemip, Plod2, E2f8, Slc27a3, Pbp2,
Dlx5, Clec11a, Csf3r, C1qtnf3, Pilrb1, Stab1, Lrrc25, Amigo3, Col1a2, Tpx2, Gjb5, Spag5, Il33, Dio3, Serpinb1a, Cdc50b, Ms4a6d, Ccr5, Igfbp2, Fcgr1, Col5a1, Ptgs2, Gscdt, Prss35, Tspan6,
Slamf9, Lyzl4, Adamts3, 5031425E22Rik, Ckap2, Ska3, C3ar1, Ctsk, Samd5, D130060J10Rik, Spint1, AI256396, Lmnb1, Lilra6, Derl3, BC030867, Mpeg1, 5730433N10Rik, F13a1, H19, Ptgfrn, Cenpe, Thbs4, Wfdc18, Fcna,
Was, Sphk1, Lrrc15, Acan, Ifitm6, Prc1, Loxl3, Tnn, Itpripl2, Flrt2, Il6, Tnfsf13b, Cd200r1, Fst, Macc1, Slfn4, Saa3, Klrb1b, Lsp1, Pycr1, Npl, Neil3, Srpx2, Lum, Ltbp2,
Batf, Glipr2, Tyrobp, Emp1, Trim59, Timp1, Slamf7, Cilp, Spink2, Crlf1, SIGLEC5, Thbs1, Msr1, Col2a1, Itga11, Loxl2, Il10ra, Kcnj15, 9430012M22Rik, Cenpi, A630081D01Rik, Ecrg4, C1qb, Pbk, Fap,
Lcn2, Aldh1a2, Spx, Rad51, Rab7b, M1ap, S100a4, H2ac4, Ssc5d, Igsf6, Ddit4l, Spc24, Ctss, Kif20b, Dnm3os, Peg12, Tlr6, Arhgap30, Wfdc17, Sapcd2, Il1r2, Tlr7, Col3a1, Entpd7, Gpr88,
Sct, 6330407A03Rik, Cxcl16, Gpx7, Rab38, Evi2a, Tmem45a, Pramel13, Cd248, Cdhr1, Slc37a2, Oas1f, Parpbp, Aoah, Gbx2, Myo1f, Nek2, Rcn3, Rian, Cd300lf, Prnd, Sfrp4, Sdk1, Cfap45, Itgam,
Aif1, Epha3, Serpinh1, Bcl2a1b, Aurkb, Hpgds, Angptl1, Fgf18, Or2ag15, Or5m3, Cgref1, Clec4n, Fras1, Birc5, Scgb3a1, Fcgr3, A730008I21Rik, Dpep2, Fgr, Gal3st4, Cd33, Bcl2a1c, H1f5, Pycard, Ccdc80,
Cyp4f18, Atp6v0a4, Hck, Ndnf, Has2, Cd300ld3, Smim3, Ms4a8a, Ccl8, Fcgr4, Mmp14, Serinc2, Ptx3, Gpr34, 5033418A18Rik, Syt8, Cyp26a1, 9530010C24Rik, Amn, Ckap2l, Cthrc1, Klhl31, Pappa, Serpine1, Ccn5,
Igf1, Arsi, Col5a2, Laptm5, Hhipl1, Fbxl13, Tnmd, Lyz2, Cryba4, Chit1, C1qtnf6, Rrm2, Kif20a, Ifi27l2b, Ly9, Exo1, Ms4a6c, Ckap4, Bub1, Tnfsf8, Spc25, Ccn4, Plekhd1, Depdc1a, Bcat1,
Plac8, Gjb4, Lcp1, Ccr2, Adamts6, Ripk3, Piezo2, Col16a1, Ccn2, Fbln2, Cysltr1, Mirg, Tmem119, Esco2, Tnfsf14, Mtfr2, Epyc, Trem2, Pmaip1, Snai1, Fbn1, Ccna2

Down-regulated or lower (228):
Popdc3, Nudt10, Cyp2c40, Pwwp4b, Fgg, mt-Nd4l, Bhmt, 6430571L13Rik, Pawr, Hpx, Cfap144, Fbp1, Mbl1, Rgn, Tspan8, Abcb1a, Mpzl2, Tmem145, Kif21a, Serpinc1, Gria1, Prkar2b, Gckr, Pbld1, Phox2b,
Mst1, Mug1, Cycs, Ces1e, Smlr1, Kng1, Uox, Lrrc4c, Slitrk1, Fga, Slc6a4, Cadps, Apoa1, Rab39b, Ugt2b37, Cabcoco1, Luzp2, Sfrp5, Slc25a33, Scg5, F12, Adcy8, Chgb, Per3, Gulo,
Gpd2, Cyp4f15, Cyp2b9, Ugt2b35, Ces1c, Aadat, Rims2, Fabp7, Idh3a, Akr1c6, Itpka, Mal, Adcy10, Plg, Kap, Cplx1, Ripk4, Hlf, Spock3, Afm, Mbl2, Fbxo44, Snap25, Rundc3b, Pdilt,
Rnf182, Serpina1e, Serpina1b, Aldob, Pde4c, Fabp1, Proc, Hsd3b5, Lix1, Sycp3, Apoa2, Uroc1, Fggy, Dld, Abcb11, Sgk2, Dhrs2, Hrg, Cyp2j5, Omg, Apob, B230337E12Rik, S1pr5, Idh3b, Pzp2,
Fundc2, Kcnh1, Ugt2b38, Ugt3a1, Akr1b7, AI317395, Ambp, Ces1g, Pln, Amy2a5, Fbp2, Lrrn3, Elovl6, Ftcd, Fetub, Elavl2, Cyp2a4, C8b, Acot12, Serpinf2, Mab21l1, Cd1d2, Rragb, Krt222, Kank4,
Vip, Cyp2c29, Hao1, Adh4, Glrb, Pank1, BC089597, 4930463O16Rik, Aadac, Gc, Hmx1, 9130214F15Rik, Ltk, Chrnb2, Mup6, Rdh7, Tfrc, Ugt2b1, F2, Cyp2d26, Acsm1, Kcnn2, Azgp1, Ugt2b5, Cpb2,
Wnk2, Hnf1a, Serpind1, C8a, Nampt, Hpd, Kcnd2, C8g, Pcp4, Mat1a, Sec14l4, Gm9961, Apoc3, Mug2, Kirrel3, Hamp, Kcnip4, Lep, Apoa5, Sh2d4a, Elovl2, Dclk3, Apof, Slc35f1, Cyp2a12,
Fam47e, Immp2l, B230114P17Rik, Gata3, Ppp1r3b, Atp6v1c2, Cadm2, Slc27a5, Cyp3a16, Pgbd5, Ugt2a3, Cyp3a41a, Efcab10, Mpc1, Gnmt, Slc38a3, Arhgef16, Clec4f, Nap1l2, Tmeff1, 1810010H24Rik, Cyp2a5, Dnajc6, Slc47a1, Otop1,
Sdhb, Gbe1, Cyp2b10, Etnppl, 0610005C13Rik, Rimkla, C4bp, Pah, Txlnb, Mup5, Bhmt2, Inmt, Abcg5, Cyp2c23, Cyp3a13, Suclg1, Acot1, Ces3b, Igfbp1, Rnls, Elavl4, Ppp2r2c, Apoh, Uqcrfs1, Sstr2,
Plet1os, Rab3c, 9630041G16Rik

Study: GSE17901
